# DHFR

Organism: Homo sapiens
Source: CM4AI KOLF21J CRISPRi Gene Perturbation Atlas, Harmonizome

Up-regulated genes (276):
PTPN22 CCDC9B C5AR2 MEIS1 FAM151A BEX3 VWF PRKAB1 ALG10B SPIRE2 RNASE1 CMSS1 ZNF471 CLEC4G HSD17B8 CPHXL2 EVPLL PRKAG2 SGK2 CEL BEAN1 DNAAF1 HASPIN LEKR1 NDST4
RAC2 PMM1 TNFRSF11B LHX8 H1-6 C8orf82 IL4I1 UNC93A TMEM265 OTOA PVALEF ANXA1 MED9 ABCC12 CHRM1 NWD1 USP17L2 TFF2 ACP5 CPAP OR2A14 HSPA14 CD300LG ZNF407 TAMALIN
CRYBA4 CEP350 OVCH2 ABLIM1 SYNPO LIG4 MNAT1 LTC4S CTSF RIPK4 PLAAT3 PHACTR2 MAB21L3 FRG2C IL11 PPP1R14C CSTA GABRD HSPA8 MINDY4B NT5DC3 ULK3 OPRM1 TEX12 FAM3D
BCCIP HJV HBB ZBTB12 CCDC159 KLK14 KCTD16 IRF7 FAM177A1 CAPN11 CHRND SPATA4 NHERF4 OR6A2 COL17A1 PIEZO1 PPIA CHCHD2 CTSO CYP2A13 PSKH2 PRPF4 CHRNA6 ART1 OR2F1
FUS DAPL1 MGARP SPEM1 PRAP1 UBE3D LBHD1 IL1A CBLC GABRB2 CAPSL CTXND2 VPREB3 LRRC61 MAPK11 COPB1 S100A2 FAM161B PARP2 RGPD4 FBXO40 TMPRSS4 FGL2 SP4 TRMT11
FAM178B POTEI FOXK1 PDCD6 HYPK UTP20 NEURL2 ADRB3 DNAH10 SLC7A9 MAGEB17 FZD1 ACADL CPA2 FBXO10 ABI3BP CPZ PLA1A NODAL PTTG2 LIPF LOXL4 TMEM204 FAM181B HIC2
CCDC190 CCL2 LY6H SLC46A3 AIPL1 OR2AT4 RNF39 RCOR3 MIDEAS OR10G3 LOC107986837 UBE2U WDSUB1 PTGDS SPMIP9 PSD2 CHIT1 STX19 CENPQ GRIK4 FKBP1C GPR183 LOC112694756 FKBP6 ABO
CYP2E1 AQR SLC22A6 TTC22 FAM186A ARSB SLC23A3 RIPPLY2 C6orf58 GP5 PTF1A CELF6 TRIM37 LDHD NCKAP1L DRP2 COL9A1 C6orf132 DNAJC8 CSNK1G1 CEACAM8 DEPDC1 TNFRSF6B GJB5 HPX
ENTPD3 ACTL8 PANK4 FGF23 TUSC2 EEF2K FGF8 C1orf105 POSTN LIPH STEAP4 POU4F1 CACNA2D4 HS3ST1 AIFM3 IRAK1 OSGEP MISP3 UBA7 ZCCHC7 NPIPB9 FLACC1 PECAM1 AADACL3 CASS4
TRPM8 RFTN1 TIMM9 SEMA4A GABRR3 GNG5 MYF6 ZNF703 SHCBP1L KLF5 CFAP107 ARHGEF10L GLIPR2 HSPB6 TIA1 SLC46A2 LZTR1 PLA2G6 CFAP144 NACA2 GFRA1 ACRBP CLIP1 STX11 MSX2
MMP15 P2RY2 SNAPC5 OST4 ZNF436 OLFML1 TMPRSS5 HLA-DMB ZNF302 GATA5 QTRT2 ICAM4 TCEA3 ERN2 LOC114841035 POF1B SLC25A23 SLC26A3 NBPF8 PLCD3 DNAAF19 GDF3 IQCJ XIRP2 CFI
SF3A3
